Set: Phenol
Species: Homo sapiens
Database: Enrichr library LINCS L1000 Chem Pert Consensus Sigs
Set type: genes differentially expressed after treatment with a drug or compound
Resource: https://maayanlab.cloud/sigcom-lincs/#/Download

Up-regulated or higher (244):
PCNT, SYT1, CASP10, CCNB2, LSS, EIF2S3, NHERF1, LGALS3BP, SLC30A1, CNN1, VDAC1, STAU2, GRIA2, ATP9A, ALDH5A1, GSDME, MATN2, CSK, ARHGAP12, L1CAM, TRA2A, MT1E, HSPA2, IGF2BP3, SPRY2,
TM7SF2, TRIM28, PPP3CB, CA11, SLC16A1, ACTG2, IGFBP1, RPN2, PPP2R5E, ADAMTS5, TGFBI, LRIF1, FXYD1, AGPAT5, RAD54B, SELENBP1, HSPA8, TMED5, DCLK1, NRP1, GREB1, TNS3, RELN, PRAF2, EHBP1,
IL1R2, PSD3, PIGP, TFF1, PLA2G2A, TRAF5, CREB3L2, EGF, PAPSS1, ALDH1A3, RHOBTB3, PDHX, RGS5, MT1F, GAP43, DNTT, SFRP1, IRS1, ALDH7A1, ODC1, SMAD6, CD34, FAM171A1, SCG5, HPCAL1,
PCP4, GPSM2, DES, VEGFA, ATP6V1D, FUT8, MMP2, DPY19L1, MLLT3, MSRB2, BIN1, IGFBP6, FERMT2, NDUFA3, ACTC1, SLC43A3, NT5E, NBEA, RGS4, CPE, HOMER1, CRYAB, SORBS1, ZNF217, MT1G,
HACD1, PFKL, CCR10, IKZF1, BCL3, SGPP1, LGR5, MMP3, ABCG2, CRABP2, UCP2, NMNAT2, AREL1, FHL1, AHCYL1, UGDH, ABCC5, TRH, FSD1, COG7, TSPAN7, CXCL11, CANT1, GATA6, MYOF,
PLPPR1, UBE2M, CAP2, RAP2A, SORD, CSGALNACT1, EIF5A, SPINK5, MAPK13, HMGN3, MCCC2, AK5, PTPRE, PLP1, ITGB1BP1, THSD7A, COL4A6, CLIP3, ZBTB10, DIPK1A, PDGFRA, PCOLCE2, NAB1, DPYSL4, PBK,
HLF, NCAM1, PLPP3, RIMS3, RGS2, RTN1, CCND2, SLC38A1, CHI3L1, PTPRN2, HK2, GPER1, CA12, CLCN4, NID2, ESR1, ENC1, ASPM, FLG, STAM, ABCA8, APOA2, MYRF, YME1L1, LGR4,
FCGBP, OLFM1, COL14A1, IL2RG, ZNF91, SLC39A8, ST3GAL5, JUP, EPHB2, IFI16, ARMCX2, APEX1, NPY, PIH1D1, FOXE1, CHST15, MYO5C, ZNF586, ELK3, SPOCK1, TLE1, TMEM106B, LSM5, KLK11, PDIA4,
FCRL2, CYCS, PDE8B, APLP2, TBCB, CASD1, GALNT12, PDZRN3, IRF3, RCN2, DIO2, ASXL2, ACOX2, PNKP, PRMT1, STON1, PI3, WT1, TTC3, PLAU, POLR2I, GAD1, PRKCB, GALC, TAPBPL,
TCFL5, MT1H, ELMO1, USP13, GPX3, AVL9, OPHN1, COL6A3, ANGPTL2, IFI27, CRYBG3, CPS1, LRP8, ST6GAL1, BLNK, DMD, ABI1, PLBD1, ITPR1

Down-regulated or lower (245):
ADAM9, ADGRG2, ADM, ADRA2A, ALDH1A1, ALOX5, ANPEP, ANXA1, APBB2, ARHGAP26, ASPN, ATF3, ATG3, ATP1A1, AZGP1, AZU1, BACE2, BEX3, BEX4, BGN, BPHL, BSPRY, BTG1, C3AR1, C5AR1,
CALB1, CAST, CBFB, CBX1, CCL19, CCL21, CCN3, CCNF, CD2, CD36, CD52, CD55, CD59, CDK14, CEACAM1, CEACAM5, CEACAM6, CFD, CHN1, CIAO3, CLC, CLDN4, CLEC11A, COTL1, COX7A1,
CPA3, CR2, CSF2RB, CST3, CTSG, CUEDC1, CXCL8, CYB5A, CYP4B1, DAB2, DACT1, DEPP1, DEXI, DLD, DLK1, DLX2, DNM1L, E2F2, EAF2, EDNRB, EFHD1, EIF5B, ELANE, ELF3, ELN,
EMP1, EPHX1, F13A1, FABP4, FCGR3B, FGF13, FGFR1, FGFR4, FKBP10, FOXC1, FRAT2, FSTL1, FXYD3, GATM, GGNBP2, GNA11, GOLT1B, GPATCH8, GPM6B, GSTA1, HBB, HEBP2, HECA, HILPDA, HLA-DQA1,
HLA-DRA, HMGCS2, HMOX1, HOXB2, HOXB7, HOXC10, HOXC6, HPGD, HS3ST2, ID1, IGFBP4, IL13RA2, IL17RB, IL1RN, IL7R, INPP4B, IRF6, JADE2, JAM3, KBTBD11, KCNN2, KIAA0930, KLF5, KRT17, KRT18,
KRT20, KRT23, KRT7, LAMB3, LAMP3, LAP3, LAPTM5, LCK, LIMA1, LIMCH1, LMNA, LPL, LRRC17, LRRFIP1, LTF, LYST, LYZ, MAP4K4, MAP7, MARCKS, MCOLN1, MEIS1, MGP, MNDA, MS4A3,
MS4A4A, NDE1, NDRG2, NECAP2, NEDD9, NID1, NNMT, NOSIP, NPTX2, NQO2, NUDT2, PBX3, PCNA, PIP, PLAAT3, PLEK, PLEKHM1, PLIN2, POLE3, POLR1D, PPBP, PRKAR2B, PRPF4, PRR15L, PSMB7,
RAB25, RAB32, RARRES2, RBM34, RFC2, RGS3, RNASE2, RNASE3, RND3, RNF128, ROBO1, RRP8, S100A2, S100A8, S100P, SAMSN1, SCGB1A1, SCGN, SDC4, SELENOP, SERPINB5, SERPINE1, SERPINE2, SIRPA, SLAMF1,
SLC15A2, SLC6A8, SLPI, SNX11, SORBS2, SORL1, SPINK1, SRI, STK10, SWAP70, SYBU, TAC1, TBC1D8, TBX3, TCEAL9, TCF7L1, TCN1, TES, TFF3, TIMP3, TJP2, TLE4, TLN1, TLR4, TM4SF4,
TMEM176A, TMEM176B, TNFAIP2, TNFRSF21, TNIK, TOB1, TPST1, TRIM14, TRIP6, TSPO, TUBA1A, TUBB2A, TXNDC9, UBQLN2, VAT1, VCAM1, WDTC1, WWTR1, ZFP36L1, ZYX
